Experiment: ZBTB38
Organism: Homo sapiens
Source: ChEA3 benchmark signatures
Content: genes that change after knockdown of a transcription factor in a lymphoblastoid line

Genes (600):
ABCA15P, ABCC5, ACADVL, ACCS, ACKR3, ACP5, ACTA2, ACTG1, ACTR6, ACVR1, ACYP1, ADIRF, ADORA2B, AGAP1, AGTRAP, AIG1, ALDH2, ALDH5A1, ALG6, AMD1, ANAPC11, ANGEL2, ANKRD13C-DT, ANKRD22, ANKRD29,
ANO6, AP1B1, AP1G2, AP2S1, APOBEC3G, APPBP2, AQP9, ARB2A, ARFIP2, ARG2, ARHGAP10, ARHGEF18, ARHGEF3, ARHGEF5, ARHGEF6, ARL5A, ASB1, ASCC1, ATL1, ATOX1, ATP1B1, ATP6AP2, B3GALNT1, BAG5, BATF,
BEX3, BPHL, BPNT2, BTLA, C12orf75, C21orf58, C4BPB, C9orf40, CA12, CASD1, CASP7, CAV1, CAVIN1, CBR3, CBR4, CC2D1B, CCDC198, CCDC24, CCDC28A, CCDC28B, CCL22, CCND1, CCNF, CCR2, CD151,
CD163L1, CD226, CD47, CD79B, CD9, CD93, CDC42EP3, CDC7, CDCP1, CDH16, CDK5RAP3, CENPBD1P, CENPI, CEP135, CEP55, CES2, CETN2, CFAP91, CHCHD10, CHCHD6, CHD7, CHEK1, CHMP1B, CHMP6, CHST15,
CHSY3, CITED2, CKB, CLC, CLK1, CLN5, CLUH, CNN3, CNOT8, COA3, COL24A1, COL5A1, COPS8, CORO1B, CPS1, CTSS, CTTNBP2NL, CXCL8, CXCR5, CYB561D1, CYB5A, CYP20A1, CYP2J2, CYTH2, D2HGDH,
DANCR, DCAF11, DCLRE1A, DCP1A, DCTD, DCTN1-AS1, DDR2, DDX18, DENND3, DENND6B, DEXI, DHRS4L1, DHRS9, DICER1, DIP2B, DNAJC14, DNPEP, DPY30, DYNLL2, E2F7, EDF1, EDRF1, EEF1A2, EEF2, EEF2K,
EIF4A3, EIF4E2, EIF4ENIF1, EIF4H, ELAPOR2, ELK1, ELOVL6, EMP3, ENPP2, EOLA2, EPM2AIP1, EPS8, ERAP2, ERICH3, ERLEC1, ESR2, EXOC7, F2R, FAABTP, FABP6, FADS1, FAM111A, FAM120A, FAM133B, FAM174B,
FANCE, FBXL5, FBXO16, FBXO28, FCER2, FCRLA, FEZ2, FGF18, FGGY, FHOD1, FIGNL1, FILIP1, FLRT3, FLYWCH2, FOXA3, FOXI3, FOXN2, FRS2, FSCN1, FSD1L, FUBP1, FZD3, GAPT, GAS2L3, GCNT3,
GDF15, GEN1, GFOD1, GHITM, GIPC1, GLCE, GLDC, GMPR2, GNA15, GOLPH3, GPD1L, GPER1, GPHN, GPR137, GPR156, GPR15LG, GPRC5B, GPRC5C, GRK5, GRK6, GRM8, GRSF1, GSTZ1, H1-0, HACD3,
HAVCR2, HECTD4, HERPUD1, HEY1, HEY2, HIBCH, HMGN2, HMOX1, HOGA1, HRH1, HSD17B6, HSPA4L, HSPA8, HYAL3, ICOS, IFI6, IFIT5, IFTAP, IGFLR1, IL11RA, IL17RB, IL1A, IL1B, IL32, INHBE,
INO80C, IQCK, IQGAP2, IRAK2, ISL2, ITGA4, ITGAE, ITGAM, ITPKA, JUN, KAT6B, KBTBD8, KCNMA1, KCNMB1, KIF3B, KLHDC2, KLHL36, KLK1, KRT10-AS1, LDLR, LEF1, LEMD3, LGALS8, LIAT1, LITATS1,
LMO4, LMOD3, LMTK2, LRRC1, LRRC26, LUZP1, LY86, LYLDT1, LYRM1, LZIC, MACROH2A2, MAGED2, MAL, MAML1, MAN2B2, MANBA, MAP7D2, MAPKAP1, MAPKAPK5-AS1, MARF1, MCM6, MCPH1, MDN1, MESP1, METAP1,
METAP1D, MGLL, MICU2, MIS18BP1, MKNK2, MMGT1, MMP7, MOXD1, MPP1, MRPL13, MRPL35, MRPL45, MRPL50, MRPL52, MRPS2, MRPS31, MSRB2, MSX1, MYDGF, MYH10, MZF1, NAA20, NAE1, NAGLU, NAPSB,
NDUFB1, NECAP2, NEURL3, NEUROG2, NICN1, NICOL1, NINJ1, NKAPD1, NKG7, NKRF, NLRP7, NONO, NPC1, NR2C2AP, NRAV, NRSN2, NSMCE3, NT5DC1, NUB1, NUDT22, NUP50, OBI1, ODAD3, OPRL1, OSGEPL1,
OXTR, PABIR2, PAN3, PANX2, PARD6G, PARP14, PARS2, PBDC1, PCMTD1, PCTP, PELI1, PEX11B, PGPEP1, PHF10, PHF13, PHTF2, PIGU, PIM1, PIPSL, PITPNB, PKIG, PKNOX1, PLA1A, PLA2G4C, PLAAT2,
PLAC8, PLEKHF1, PLGRKT, PLP2, PLPBP, PLXDC2, PMAIP1, PNKD, PNOC, PNPO, POFUT1, POGLUT3, POLR3GL, PPAT, PPP1CB, PPP2R2A, PPP2R3C, PPP6C, PRF1, PRKX, PRMT1, PRMT6, PRPF40A, PRRT3, PSAT1,
PTGER2, PUSL1, PXT1, RAB20, RAB43, RANBP10, RAP1GDS1, RASSF2, RASSF4, RB1CC1, RBBP7, RBCK1, RBKS, RCBTB2, RCCD1, RECQL5, RHOG, RHOU, RIMOC1, RIPK2, RMDN1, RMND1, RPGR, RPL34, RPL8,
RPN1, RPS3, RPS6KB1, RRAD, RRM2B, RSL1D1, RTCB, RTTN, S100A9, SAMD9L, SAR1A, SAT1, SCAF11, SDC4, SEC14L1, SEC22A, SEC62, SELENOW, SENP3, SERINC2, SERPINA1, SERPINB1, SERPINB6, SERPINB8, SETDB2,
SF1, SGPL1, SHISA5, SHOX2, SIL1, SIX5, SKP2, SLA, SLAIN2, SLC10A7, SLC12A2-DT, SLC25A25, SLC27A5, SLC2A14, SLC2A5, SLC38A2, SLC39A1, SLC3A2, SLC43A3, SLC50A1, SLC5A6, SLTM, SMARCD1, SND1, SNORD46,
SNORD89, SNTB1, SNX11, SNX30, SNX33, SOX9, SPATS2L, SPRED2, SPRR1A, SPRY4, SPRYD7, SQLE, SQSTM1, SRC, SRPK1, SRRT, SRSF3, SSRP1, STAM, STARD13, STAT3, STX17-AS1, STX5, SYNJ2BP, SYT11,
SYTL3, TAGLN3, TAPBP, TASP1, TBC1D10C, TBCC, TBCK, TCEAL5, TCF12, TCF20, TCFL5, TFG, THYN1, TIGAR, TIMCC, TIMD4, TJP2, TM9SF2, TMEM101, TMEM164, TMEM245, TMEM273, TMEM60, TMPO, TMPRSS3,
TMTC2, TMX1, TNFAIP3, TNFRSF11B, TNFRSF4, TNFRSF9, TOX2, TPCN2, TPI1, TRAF3IP2, TRAF3IP3, TRAM1, TRAPPC5, TRAPPC9, TRIAP1, TRIM41, TRIOBP, TRIP10, TRMT13, TRMT44, TRO, TRPV2, TSC22D4, TSPO, TTC14,
TTYH2, TUT4, TWSG1, TXK, TYMS, UBAP1, UBE3A, UGDH, UHMK1, UNQ6494, UPB1, UQCRQ, USP1, USP6NL, UTP14C, VAMP3, VTRNA1-1, WAC, WARS1, WASL, WDR48, WSB1, XCL1, XPNPEP1, XPNPEP3,
YARS1, YIPF1, YPEL5, ZBTB20, ZBTB22, ZBTB26, ZBTB32, ZBTB38, ZBTB4, ZDHHC6, ZFYVE27, ZMYM1, ZMYND11, ZNF318, ZNF329, ZNF514, ZNF551, ZNF611, ZNF76, ZNF767P, ZNF830, ZSCAN2, ZSCAN21, ZW10, ZYX
